# Entecavir (monohydrate)_C32

Organism: Homo sapiens
Source: Harmonizome dataset Tahoe Therapeutics Tahoe 100M Perturbation Atlas
Set type: drug perturbation
Association: gene-drug perturbation associations by differential expression of gene following drug perturbation
Measurement: gene expression by RNA-seq

Entecavir (monohydrate) perturbation in C32 cell line (Tahoe Therapeutics)

Increased expression (100):
- IGFBP3 (insulin like growth factor binding protein 3)
- NDRG1 (N-myc downstream regulated 1)
- NAMPT (nicotinamide phosphoribosyltransferase)
- CD109 (CD109 molecule)
- LEF1 (lymphoid enhancer binding factor 1)
- UBR5 (ubiquitin protein ligase E3 component n-recognin 5)
- ESYT2 (extended synaptotagmin 2)
- RBPJ (recombination signal binding protein for immunoglobulin kappa J region)
- KMT2C (lysine methyltransferase 2C)
- PTPN12 (protein tyrosine phosphatase non-receptor type 12)
- UBE2H (ubiquitin conjugating enzyme E2 H)
- TANC2 (tetratricopeptide repeat, ankyrin repeat and coiled-coil containing 2)
- FMNL2 (formin like 2)
- CHSY1 (chondroitin sulfate synthase 1)
- ERO1A (endoplasmic reticulum oxidoreductase 1 alpha)
- NUP58 (nucleoporin 58)
- FYN (FYN proto-oncogene, Src family tyrosine kinase)
- FNDC3B (fibronectin type III domain containing 3B)
- PHF21A (PHD finger protein 21A)
- CDC73 (cell division cycle 73)
- RNF145 (ring finger protein 145)
- CABIN1 (calcineurin binding protein 1)
- KMT2E (lysine methyltransferase 2E (inactive))
- PPFIBP1 (PPFIB scaffold protein 1)
- COPA (coat protein complex I subunit alpha)
- ZNF292 (zinc finger protein 292)
- EGLN1 (egl-9 family hypoxia inducible factor 1)
- SETD5 (SET domain containing 5)
- PTK2 (protein tyrosine kinase 2)
- SPRED1 (sprouty related EVH1 domain containing 1)
- HIVEP3 (HIVEP zinc finger 3)
- MEF2A (myocyte enhancer factor 2A)
- NLGN1 (neuroligin 1)
- FOXJ3 (forkhead box J3)
- P4HB (prolyl 4-hydroxylase subunit beta)
- RNF150 (ring finger protein 150)
- CCNL1 (cyclin L1)
- RBM39 (RNA binding motif protein 39)
- BHLHE40 (basic helix-loop-helix family member e40)
- HELZ (helicase with zinc finger)
- NBAS (NBAS subunit of NRZ tethering complex)
- PLA2G4A (phospholipase A2 group IVA)
- NUCKS1 (nuclear casein kinase and cyclin dependent kinase substrate 1)
- REV3L (REV3 like, DNA directed polymerase zeta catalytic subunit)
- ADM (adrenomedullin)
- SREK1 (splicing regulatory glutamic acid and lysine rich protein 1)
- APLP2 (amyloid beta precursor like protein 2)
- PAN3 (poly(A) specific ribonuclease subunit PAN3)
- SLC2A3 (solute carrier family 2 member 3)
- INPP4B (inositol polyphosphate-4-phosphatase type II B)
- FLNB (filamin B)
- PABPC1 (poly(A) binding protein cytoplasmic 1)
- GPC6 (glypican 6)
- UBA6 (ubiquitin like modifier activating enzyme 6)
- PAFAH1B1 (platelet activating factor acetylhydrolase 1b regulatory subunit 1)
- FOSL1 (FOS like 1, AP-1 transcription factor subunit)
- ITGB3 (integrin subunit beta 3)
- BRWD1 (bromodomain and WD repeat domain containing 1)
- PDK3 (pyruvate dehydrogenase kinase 3)
- SSBP3 (single stranded DNA binding protein 3)
- POLR2A (RNA polymerase II subunit A)
- AFDN (afadin, adherens junction formation factor)
- TRA2B (transformer 2 beta homolog)
- VMP1 (vacuole membrane protein 1)
- MDM2 (MDM2 proto-oncogene)
- SRPK2 (SRSF protein kinase 2)
- TAF15 (TATA-box binding protein associated factor 15)
- RAD51B (RAD51 paralog B)
- CDK19 (cyclin dependent kinase 19)
- PTBP2 (polypyrimidine tract binding protein 2)
- MIDEAS (mitotic deacetylase associated SANT domain protein)
- NEDD4L (NEDD4 like E3 ubiquitin protein ligase)
- ZC3H7A (zinc finger CCCH-type containing 7A)
- CHD1L (chromodomain helicase DNA binding protein 1 like)
- HIF1A (hypoxia inducible factor 1 subunit alpha)
- ZNF638 (zinc finger protein 638)
- PDIA3 (protein disulfide isomerase family A member 3)
- CUL3 (cullin 3)
- MCL1 (MCL1 apoptosis regulator, BCL2 family member)
- FBXO7 (F-box protein 7)
- SNX13 (sorting nexin 13)
- BABAM2 (BRISC and BRCA1 A complex member 2)
- PRELID2 (PRELI domain containing 2)
- PITPNC1 (phosphatidylinositol transfer protein cytoplasmic 1)
- ATP2B1 (ATPase plasma membrane Ca2+ transporting 1)
- RAB6A (RAB6A, member RAS oncogene family)
- UBE2D3 (ubiquitin conjugating enzyme E2 D3)
- PCBP2 (poly(rC) binding protein 2)
- NT5C3A (5'-nucleotidase, cytosolic IIIA)
- RFX7 (regulatory factor X7)
- RBFOX2 (RNA binding fox-1 homolog 2)
- ARRDC3 (arrestin domain containing 3)
- GPRC5A (G protein-coupled receptor class C group 5 member A)
- SPARC (secreted protein acidic and cysteine rich)
- HIVEP2 (HIVEP zinc finger 2)
- COG5 (component of oligomeric golgi complex 5)
- GOLGA4 (golgin A4)
- WSB1 (WD repeat and SOCS box containing 1)
- RNMT (RNA guanine-7 methyltransferase)
- AHR (aryl hydrocarbon receptor)

Decreased expression (100):
HSPA5 VGF VIM SERPINE2 MAGI2 IGFBP5 FN1 IFI16 FMN1 GAPDH SCD MDGA2 FRMD4A NAV3 ACTG1 HSP90B1 TIMP3 PDIA4 AHNAK CALU S100A6 IMMP2L AKAP12 COL19A1 TMTC2
EHBP1 TMSB10 TNNC1 CANX CDK14 TMEM123 DCBLD2 DCT NPAS2 HMCN1 ENO1 IER3 HSP90AA1 DST CUX1 LMNA RRBP1 OSMR NAV1 HSP90AB1 LAMB1 SEMA3A ARPC1B PDE10A LINGO2
HMGA2 TM4SF1 ARL6IP1 PTGS2 TPT1 CPED1 NPC1 FRMD5 IQGAP1 CENPF SFTPA2 CCND1 CD44 SEMA5A PFKFB4 RPLP1 ARHGAP5 TAS2R14 FBXL7 MMP16 DDX17 GNAQ ZMYND8 SMYD3 CAVIN1
FHIT NBEA MTDH KCNQ5 RAD21 IFI6 ST3GAL6 CD63 TNRC6B PALM2AKAP2 S100A9 EIF4H PGK1 MAP1B SCFD2 LYST IRF2BP2 MAP4 ZSWIM5 SPTBN1 NRCAM JAZF1 TNFRSF19 ATM PJA2
